# BA-77-NI61_0.1uM

Organism: Homo sapiens
Source: Harmonizome dataset NIBR DRUG-seq U2OS MoA Box Gene Expression Profiles
Set type: drug perturbation
Association: gene-drug perturbation associations by differential expression of gene following drug perturbation
Measurement: gene expression by RNA-seq

Dose=0.1uM, [6-(2-Chloro-4-methylphenyl)-3-morpholin-4-ylimidazo[1,2-a]pyridin-7-yl]methanamine (Novartis, 24849601)

Increased expression (7):
- NCAPD2 (non-SMC condensin I complex subunit D2)
- SPATC1L (spermatogenesis and centriole associated 1 like)
- EIF3I (eukaryotic translation initiation factor 3 subunit I)
- RPL18A (ribosomal protein L18a)
- GPS1 (G protein pathway suppressor 1)
- TBCB (tubulin folding cofactor B)
- UBE2C (ubiquitin conjugating enzyme E2 C)

Decreased expression (1):
- MAGED1 (MAGE family member D1)

Link: https://pubchem.ncbi.nlm.nih.gov/compound/24849601
